Organism: Mus musculus
Source: Enrichr library SysMyo Muscle Gene Sets
Set type: genes differentially expressed in disease samples or models against controls
Resource: http://sys-myo.rhcloud.com/

Down-regulated or lower (125):
4930579G24Rik, Aaas, Abcc4, Acot7, Acsbg1, Acsl5, Ada, Akap12, Aqp1, Areg, Arl4c, Aurka, Birc5, Blnk, Ccn2, Ccna2, Ccnd1, Ccne1, Cdc20, Cdc25b, Cdc6, Cdca3, Cdca5, Cdca8, Cdk1,
Celf4, Cenpa, Cenpw, Cep55, Chek1, Ckap2l, Cks1b, Csrp2, Dctpp1, Ddias, Dkc1, Dnmt1, Dynap, E2f7, Enoph1, Espl1, Etv4, Exosc8, Fbxo5, Fen1, Flnb, Fosl1, Gins2, Gja1, Gmnn,
Gnb4, Gzmd, Gzme, H2ax, Has1, Haus6, Hbegf, Hells, Hmga2, Id1, Id2, Igfbp2, Igsf5, Kcnk2, Kif18b, Kif4, Krt14, Lig1, Lmnb1, Ltbp2, Lyar, Mcm2, Mcm3, Mcm4, Mcm5,
Mcm7, Melk, Mis18a, Msh6, Ndc1, Nefl, Nefm, Nhp2, Nqo1, Nr4a2, Id3, Pa2g4, Pbk, Pcolce2, Pdk4, Pimreg, Plaur, Plk1, Plpp2, Pole, Prc1, Prim1, Prr11, Rad18, Rbpms2,
Rcc1, Rrm2, Selp, Serpine1, Sgo1, Sgo2a, Shcbp1, Spdl1, Stil, Stmn4, Tacc3, Tafa5, Tagln, Tagln2, Tes, Tex30, Thbs2, Timp1, Timp3, Tk1, Tm4sf1, Tnc, Ttk, Uhrf1, Zwilch

Set: MGS1046 Murine C2C12 myotube OverExp miR378 3d diff v 0d diff GSE51883
Study: GSE51883
